Organism: Homo sapiens
Source: Enrichr library LINCS L1000 Chem Pert
Set type: genes differentially expressed after treatment with a drug or compound
Resource: https://clue.io/

Up-regulated or higher (118):
C1QB, CLN8, CCDC106, UGDH, DDX52, ATP5F1D, HLA-C, PTK2B, CSTF1, CTSK, RSU1, HSD17B11, TPI1, ERG, AFF1, CFAP410, CRTC3, GOSR1, GATA2, FAM53C, BHLHE40, ACAP1, UBE2C, DGAT1, RTCB,
CHRNG, SPACA9, FRS2, CHRNA9, BIRC2, NNT, DPM2, TBXA2R, DENR, C1QA, CENPI, EMC7, DMTN, HLA-F-AS1, SORBS3, CA14, PHKB, CARMIL1, GTF2H3, ESD, HCFC2, NOSIP, MAP2K5, CAPN10, GTF2E2,
ANKMY1, CCR9, BBX, DUSP22, AP2S1, ATF1, STX1A, NFATC3, PTPRF, CTBP1, ADM, PSMD9, GREM1, CLEC11A, CCPG1, PDLIM2, CCL25, FOXC2, ARID1A, ATXN2L, CLDN7, EPHA3, WSB1, PROS1, PSMA7,
CCDC6, CRY2, DNAH3, HTRA2, MPC2, CFH, KCNH6, NOS3, APOE, ADD1, PTPN12, CLEC4A, AKR1A1, ITGAV, AK2, TP53, PUF60, JPT2, BLK, C11orf71, CACNG5, PPARG, HDAC6, DNMT3L, COMMD4,
VWA7, MCM3, HIGD1B, HIGD2A, COL10A1, ATP1A1, C5, COL16A1, ARHGAP12, CCDC25, PKP3, ACACA, DHRS12, STK10, GNAI3, NVL, INTS3, CA4

Down-regulated or lower (117):
ABCE1 ABHD11 ABHD2 ABHD6 ACOT8 AGFG2 ALAD ANKHD1 ANKLE2 API5 ARAP3 ARF1 ARL1 ASB1 ATP2C1 B4GALT4 B4GALT7 BAGE BATF BMP1 BTN3A1 BZW1 CBR3 CCNF CD24
CD47 CD86 CDC14A CDC16 CDH6 CDKL5 CLDN11 CLK4 CNIH1 COASY COBLL1 COL6A1 COPB2 COPS7B COPS8 CRISP3 CRK CSH1 CYLC1 CYP21A2 CYP2A7 DDX6 DICER1 DPP6 DRC4
DSG2 E2F3 EED EFHC1 EIF2B1 EP300 EPB41L1 ERP44 F2R FAM120A FAT1 FIRRM FKBP4 FLNB GABRE GABRQ GAD1 GFRA2 GNA11 GNA12 GNAL GNAS GPX7 GRAMD4 GRIA3
GRK3 GYG2 H3-3B HAUS7 HLA-DMA HOXA10 HROB HTR3A IKBKE ITGA2 ITGB4 LHFPL6 LINC01565 LMX1B LPGAT1 MELK MPP3 MROH9 MRPL19 MYO1F NCK2 NIPSNAP2 NPM1 NRAS NUP133
OXCT1 P4HTM PAICS PARM1 PRKCI PSME2 PTPRK RIGI RPL39L RPN1 SH3BP5 STAT5B TIMM9 TMEM242 TNIP1 TRIM2 YRDC

Gene list: CPC004 PC3 6H-BRD-A75409952 (wortmannin)-10.0
